Gene set: STOX2
Species: Homo sapiens
Database: Harmonizome dataset CM4AI KOLF21J CRISPRi Gene Perturbation Atlas
Description: storkhead box 2.  (NCBI Entrez Gene Database, 56977)
Set type: gene perturbation
Association: gene-gene perturbation associations by differential expression of gene A following perturbation of gene B
Measurement: gene expression by RNA-seq

Increased expression (205):
PRB1, OR52H1, SLC26A1, ROBO4, FBXL8, ALOX15, IGFL3, KLRK1, TMEM176B, CHRNG, MAP3K7CL, PLVAP, SRL, NDRG1, FER1L6, FOXL1, SIX2, TMPRSS11F, LRRD1, OSGIN1, SKOR1, UCP1, MYO1A, MPP4, RNF39,
SLC10A6, STAP1, ALDH8A1, BTBD16, BTBD19, MPL, BHMT2, HBA1, CSTL1, OR2J3, ARHGAP36, OLIG3, SULT1A4, ZNF728, SLC28A2, SMCO3, LOC124906892, H3C3, AJM1, SLURP2, CCN3, H3-5, DEFB108B, ST6GALNAC1, STMN4,
SPAAR, MDFIC2, SPMIP9, CIMIP7, EXOC1L, ADAMTSL4-AS2, IRF2-DT, SYT15B, C1orf232, LOC124906010, FMO2, PDF, TMPRSS7, DNASE2B, CATSPER1, WNT11, CLEC3A, PCDHB11, OASL, IL12RB1, RS1, RUNX3, C1QL2, TSPAN1, TBX10,
PXDC1, TARM1, OOSP1, ABHD15, CELA2A, EXOC3L1, OR2A7, PODN, HP, RGS13, CYP2C19, PRH2, AQP1, OR56A4, CD84, OR5B3, SLC38A3, PSG3, C9orf57, SH2D1A, CRHBP, GH2, PXT1, PMP2, FGR,
SMPD3, ENDOU, DRD3, KCNK9, NUTM2A, PAGE2B, AMER3, EREG, B4GALNT2, ALLC, KCNA6, ZFP92, IL17F, CASQ2, VWA3B, NLRP6, NLRP2, NCKAP1L, WNT6, WFDC11, CYS1, TPH1, ENTPD8, GPR171, AQP6,
IL19, TMPRSS15, GCGR, LCNL1, ADAM21, TRIM7, GP2, LMX1B, ANXA8, FATE1, POU4F3, THBD, ATP6V0A4, PLCXD3, EEF1AKMT1, HYPK, CXCR4, KICS2, RUFY2, CD200R1L, ZBTB16, H2AZ2, OTOA, MSANTD1, EPHA8,
DENND2C, RAD23A, SMIM10L2B, SPATA9, LIMA1, NKAIN4, ZNF791, ABCC11, MAN1A2, PAX6, LRRC61, GSG1, DNAH7, SNAI3, PGAP1, GATAD2B, BCAR1, WDR73, GRM7, SPIDR, LMX1A, MGAT3, PLPP1, LCA5L, AADACL3,
ZFP82, VPS72, AVIL, NCAM1, LRP2BP, GATC, GREB1L, CD47, CNTN4, GNGT1, ASF1B, CENPL, ZNF878, NIPSNAP2, PPP2R5E, PROSER1, BBS9, UNC5D, FAM193A, ZBED3, SETD7, MTREX, TMEM178A, FTO, TMEM175,
STEAP1B, RAB8B, ZNF609, POPDC3, GPATCH2L

Decreased expression (133):
- SPTBN5 (spectrin beta, non-erythrocytic 5)
- AMIGO2 (adhesion molecule with Ig like domain 2)
- ATAD3C (ATPase family AAA domain containing 3C)
- RNASEL (ribonuclease L)
- MUSTN1 (musculoskeletal, embryonic nuclear protein 1)
- ACOT12 (acyl-CoA thioesterase 12)
- PADI3 (peptidyl arginine deiminase 3)
- STKLD1 (serine/threonine kinase like domain containing 1)
- ABCA12 (ATP binding cassette subfamily A member 12)
- ALOX15B (arachidonate 15-lipoxygenase type B)
- DNAI2 (dynein axonemal intermediate chain 2)
- TNFRSF19 (TNF receptor superfamily member 19)
- SERPIND1 (serpin family D member 1)
- KCNG2 (potassium voltage-gated channel modifier subfamily G member 2)
- POU5F2 (POU domain class 5, transcription factor 2)
- IZUMO3 (IZUMO family member 3)
- OXER1 (oxoeicosanoid receptor 1)
- MYO16 (myosin XVI)
- TDRD9 (tudor domain containing 9)
- SUSD2 (sushi domain containing 2)
- NFE2 (nuclear factor, erythroid 2)
- CD34 (CD34 molecule)
- GJB5 (gap junction protein beta 5)
- LRRC63 (leucine rich repeat containing 63)
- IRX4 (iroquois homeobox 4)
- LBP (lipopolysaccharide binding protein)
- EGFL6 (EGF like domain multiple 6)
- NACA2 (nascent polypeptide associated complex subunit alpha 2)
- COL6A6 (collagen type VI alpha 6 chain)
- CD70 (CD70 molecule)
- ODAPH (odontogenesis associated phosphoprotein)
- NRROS (negative regulator of reactive oxygen species)
- FAM209A (family with sequence similarity 209 member A)
- LAMB3 (laminin subunit beta 3)
- TPPP2 (tubulin polymerization promoting protein family member 2)
- SPI1 (Spi-1 proto-oncogene)
- SMIM45 (small integral membrane protein 45)
- SHC4 (SHC adaptor protein 4)
- CKM (creatine kinase, M-type)
- GSTT2B (glutathione S-transferase theta 2B)
- KCNS1 (potassium voltage-gated channel modifier subfamily S member 1)
- C2CD4B (C2 calcium dependent domain containing 4B)
- MYZAP (myocardial zonula adherens protein)
- GJD3 (gap junction protein delta 3)
- SAMD5 (sterile alpha motif domain containing 5)
- USP53 (ubiquitin specific peptidase 53)
- WDR5B (WD repeat domain 5B)
- HS1BP3 (HCLS1 binding protein 3)
- NIPSNAP3B (nipsnap homolog 3B)
- PARP9 (poly(ADP-ribose) polymerase family member 9)
- REEP6 (receptor accessory protein 6)
- DNAJC2 (DnaJ heat shock protein family (Hsp40) member C2)
- DNAH6 (dynein axonemal heavy chain 6)
- MYO5A (myosin VA)
- CNTNAP3 (contactin associated protein family member 3)
- DMWD (DM1 locus, WD repeat containing)
- GLA (galactosidase alpha)
- CKMT1B (creatine kinase, mitochondrial 1B)
- MASP2 (MBL associated serine protease 2)
- GNG10 (G protein subunit gamma 10)
- IDH1 (isocitrate dehydrogenase (NADP(+)) 1)
- TIMM17B (translocase of inner mitochondrial membrane 17B)
- TXNDC12 (thioredoxin domain containing 12)
- SELENOM (selenoprotein M)
- SNX30 (sorting nexin family member 30)
- TMED10 (transmembrane p24 trafficking protein 10)
- ZNF574 (zinc finger protein 574)
- GPHA2 (glycoprotein hormone subunit alpha 2)
- TAS2R31 (taste 2 receptor member 31)
- PDK3 (pyruvate dehydrogenase kinase 3)
- WNK4 (WNK lysine deficient protein kinase 4)
- HMOX2 (heme oxygenase 2)
- CIAO1 (cytosolic iron-sulfur assembly component 1)
- TUBA1B (tubulin alpha 1b)
- RMI1 (RecQ mediated genome instability 1)
- VPS37B (VPS37B subunit of ESCRT-I)
- FRRS1 (ferric chelate reductase 1)
- UNC80 (unc-80 subunit of NALCN channel complex)
- TLE4 (TLE family member 4, transcriptional corepressor)
- PGK1 (phosphoglycerate kinase 1)
- MANF (mesencephalic astrocyte derived neurotrophic factor)
- VWF (von Willebrand factor)
- CRELD1 (CRELD disulfide isomerase 1)
- OXTR (oxytocin receptor)
- RIPK4 (receptor interacting serine/threonine kinase 4)
- FAM24B (family with sequence similarity 24 member B)
- CCT6A (chaperonin containing TCP1 subunit 6A)
- AJAP1 (adherens junctions associated protein 1)
- IFNAR2 (interferon alpha and beta receptor subunit 2)
- ZFYVE28 (zinc finger FYVE-type containing 28)
- ZMPSTE24 (zinc metallopeptidase STE24)
- KIAA1191 (KIAA1191)
- RGPD6 (RANBP2 like and GRIP domain containing 6)
- EVA1C (eva-1 homolog C)
- LYST (lysosomal trafficking regulator)
- SLC17A7 (solute carrier family 17 member 7)
- CAMK1G (calcium/calmodulin dependent protein kinase IG)
- BRI3 (brain protein I3)
- CNKSR3 (CNKSR family member 3)
- PIGU (phosphatidylinositol glycan anchor biosynthesis class U)
- H4C2 (H4 clustered histone 2)
- AGT (angiotensinogen)
- GBX1 (gastrulation brain homeobox 1)
- FNDC10 (fibronectin type III domain containing 10)
- LGALS9 (galectin 9)
- PMS2 (PMS1 homolog 2, mismatch repair system component)
- TICAM1 (TIR domain containing adaptor molecule 1)
- PIGG (phosphatidylinositol glycan anchor biosynthesis class G (EMM blood group))
- KLC3 (kinesin light chain 3)
- LRRC2 (leucine rich repeat containing 2)
- TNPO3 (transportin 3)
- MAP3K11 (mitogen-activated protein kinase kinase kinase 11)
- TMEM35B (transmembrane protein 35B)
- PSMB2 (proteasome 20S subunit beta 2)
- FAM219B (family with sequence similarity 219 member B)
- MTPAP (mitochondrial poly(A) polymerase)
- RAI14 (retinoic acid induced 14)
- SCN1A (sodium voltage-gated channel alpha subunit 1)
- MAZ (MYC associated zinc finger protein)
- HAGH (hydroxyacylglutathione hydrolase)
- TBL2 (transducin beta like 2)
- EMC4 (ER membrane protein complex subunit 4)
- NME1 (NME/NM23 nucleoside diphosphate kinase 1)
- ZNF391 (zinc finger protein 391)
- TRMT2A (tRNA methyltransferase 2A)
- ARFGAP1 (ARF GTPase activating protein 1)
- FADS3 (fatty acid desaturase 3)
- RPL7A (ribosomal protein L7a)
- LONRF1 (LON peptidase N-terminal domain and ring finger 1)
- CCNC (cyclin C)
- METTL26 (methyltransferase like 26)
- RPL13 (ribosomal protein L13)
- ARHGAP22 (Rho GTPase activating protein 22)
